Gene list: CPC007 VCAP 24H-mls-0106435.0004-10.0
Species: Homo sapiens
Database: Enrichr library LINCS L1000 Chem Pert
Set type: genes differentially expressed after treatment with a drug or compound
Resource: https://clue.io/

Up-regulated or higher (8):
ATF7IP, BABAM2, C2, CDK10, FAM13A, GUCY1B1, GUCY1B2, PTK2B

Down-regulated or lower (11):
AKR1A1 DNMT1 DPF2 FERMT2 FKBP1A IFNW1 ITPR1 MVB12B SFRP1 TAPBPL TBC1D1
